# PLEKHM2

Organism: Homo sapiens
Source: Harmonizome dataset CM4AI KOLF21J CRISPRi Gene Perturbation Atlas
Set type: gene perturbation
Association: gene-gene perturbation associations by differential expression of gene A following perturbation of gene B
Measurement: gene expression by RNA-seq

pleckstrin homology domain containing, family M (with RUN domain) member 2.  (NCBI Entrez Gene Database, 23207)

Increased expression (218):
SIX6, UPB1, OR10A4, SLC25A41, GSTM5, TMEM191B, SKOR1, ELSPBP1, GFAP, TNFSF10, CD163, TEX13B, CD6, LURAP1L, LRRD1, NPAP1, CHRNG, GPR52, FCGR1A, CELF6, CAMP, TNIP3, MS4A18, OR6J1, TLDC2,
CCDC83, IL23R, GRM6, OR5A1, DSPP, ANKRD30B, LKAAEAR1, FAM9B, TPPP, LCN15, SMIM5, KCNE1, MEIKIN, ANKK1, LRRC61, TREML2, IL2RA, ATOH1, GHRH, TEKTL1, VSIR, TYROBP, RD3, TMIGD1, SRGN,
TBC1D3L, ANO3, ASB9, MIOX, H2AL3, GPRASP3, CIMIP2C, RPS21-DT, REELD1, DEFB131A, CLEC20A, H4C7, CATSPERZ, CFAP97D1, WDR97, SPATA22, ZNF705D, CATSPERT, CAPN14, FOXD1, IL12RB1, IZUMO4, SPDYE6, SLC22A11, COL19A1,
NDRG1, CLEC3A, AXDND1, OR7D2, FAM131C, TSPO2, SBSN, NPFF, APOBEC4, GZMM, TPTE, F8A2, SIX3, ISLR, KRT222, CRYBB2, EFCAB3, KCNK3, PRSS37, SERPINB8, SLC25A52, CTSW, SLC38A3, OR56A4, ECM1,
AKR7A3, QRFP, SPEF1, C18orf63, CCL19, PCDHGA2, DRD2, TEX19, CER1, TAF7L, SLC6A13, AKNAD1, FBXO47, VWA7, C11orf16, TPSB2, GOLGA6A, TRIM7, NUTM2B, NUTM2A, LRRC74B, CFI, KCNK16, OR52N4, CNR2,
MAP1A, SLC18A1, PIK3R6, IL37, RIIAD1, APOC2, MLC1, HHIPL2, IRX5, CASQ2, NLRP5, IGIP, CMPK2, FUT3, CHRM4, CPN2, FITM1, H2BC26, BCAS1, SRSF1, SLTM, SF3B2, PCSK1, PLEKHA5, PPP6R1,
TAPT1, RTN4RL2, CORO1C, ABHD12B, TAS2R4, TMPRSS11E, NRG2, GABRA1, ULBP3, DCAF12L2, LDHC, ANKRD63, TMEM225B, KLK7, GIGYF2, STRIP1, AFF4, SGSM3, VWCE, PCBP2, MYMK, TMEM128, DNAAF11, HNRNPAB, NPR2,
GALR1, ZNF91, FBXO33, GOLGA2, ERVW-1, ARL8B, MRM3, AOC1, GPATCH8, EMP1, GABPB1, B3GALNT2, CD2AP, MASTL, WTAP, PDHX, EVC2, HGH1, CHRNB1, LHX8, NCR3LG1, ZSWIM5, WDPCP, DGCR2, IGFBPL1,
RABGEF1, PRKCA, OVCH2, AGBL1, TRMT44, GJB7, UBE2N, RTN4R, COL5A2, UBE2F, AGO1, OR56A1, KLHL36, INPP4B, NIPBL, HSPA8, KCTD13, ELAC2

Decreased expression (136):
- EHMT2 (euchromatic histone lysine methyltransferase 2)
- DPRX (divergent-paired related homeobox)
- NME5 (NME/NM23 family member 5)
- CSTF1 (cleavage stimulation factor subunit 1)
- CHST13 (carbohydrate sulfotransferase 13)
- IAPP (islet amyloid polypeptide)
- RPS4X (ribosomal protein S4 X-linked)
- ZNF214 (zinc finger protein 214)
- CYP7B1 (cytochrome P450 family 7 subfamily B member 1)
- INF2 (inverted formin 2)
- RUFY4 (RUN and FYVE domain containing 4)
- RP1 (RP1 axonemal microtubule associated)
- TMPRSS12 (transmembrane serine protease 12)
- TLR7 (toll like receptor 7)
- TMEM82 (transmembrane protein 82)
- LPA (lipoprotein(a))
- HSD3B7 (hydroxy-delta-5-steroid dehydrogenase, 3 beta- and steroid delta-isomerase 7)
- LRRC63 (leucine rich repeat containing 63)
- PRELP (proline and arginine rich end leucine rich repeat protein)
- ZNF492 (zinc finger protein 492)
- AKAP14 (A-kinase anchoring protein 14)
- FAM181B (family with sequence similarity 181 member B)
- STEAP4 (STEAP4 metalloreductase)
- RAB24 (RAB24, member RAS oncogene family)
- GPR78 (G protein-coupled receptor 78)
- KIF19 (kinesin family member 19)
- KCNS1 (potassium voltage-gated channel modifier subfamily S member 1)
- TSLP (thymic stromal lymphopoietin)
- AANAT (aralkylamine N-acetyltransferase)
- FTL (ferritin light chain)
- MYZAP (myocardial zonula adherens protein)
- PCDHA11 (protocadherin alpha 11)
- INCA1 (inhibitor of CDK, cyclin A1 interacting protein 1)
- CCN3 (cellular communication network factor 3)
- DYNAP (dynactin associated protein)
- KCNA2 (potassium voltage-gated channel subfamily A member 2)
- C22orf31 (chromosome 22 open reading frame 31)
- FAM222A (family with sequence similarity 222 member A)
- CLRN1 (clarin 1)
- ART4 (ADP-ribosyltransferase 4 (inactive) (Dombrock blood group))
- HIP1R (huntingtin interacting protein 1 related)
- MEOX2 (mesenchyme homeobox 2)
- BTN3A3 (butyrophilin subfamily 3 member A3)
- MARCHF5 (membrane associated ring-CH-type finger 5)
- STX7 (syntaxin 7)
- LGALSL (galectin like)
- FGF22 (fibroblast growth factor 22)
- FIBCD1 (fibrinogen C domain containing 1)
- FEN1 (flap structure-specific endonuclease 1)
- H2AC16 (H2A clustered histone 16)
- CUL4B (cullin 4B)
- HABP4 (hyaluronan binding protein 4)
- E2F5 (E2F transcription factor 5)
- LMTK1 (lemur tail kinase 1)
- OTX2 (orthodenticle homeobox 2)
- CCDC34 (coiled-coil domain containing 34)
- NOMO3 (NODAL modulator 3)
- MMP24OS (MMP24 opposite strand)
- TGFBI (transforming growth factor beta induced)
- PYGL (glycogen phosphorylase L)
- MBNL1 (muscleblind like splicing regulator 1)
- LAMC3 (laminin subunit gamma 3)
- TEN1 (TEN1 subunit of CST complex)
- CNMD (chondromodulin)
- CDK5 (cyclin dependent kinase 5)
- CUL4A (cullin 4A)
- ZNF853 (zinc finger protein 853)
- CRTC3 (CREB regulated transcription coactivator 3)
- HAX1 (HCLS1 associated protein X-1)
- NKX3-1 (NK3 homeobox 1)
- LGR6 (leucine rich repeat containing G protein-coupled receptor 6)
- NBPF10 (NBPF member 10)
- SPATA45 (spermatogenesis associated 45)
- NMRAL1 (NmrA like redox sensor 1)
- PPP1R16A (protein phosphatase 1 regulatory subunit 16A)
- COX6B2 (cytochrome c oxidase subunit 6B2)
- KIAA1671 (KIAA1671)
- NEDD8 (NEDD8 ubiquitin like modifier)
- GMPR2 (guanosine monophosphate reductase 2)
- FKBP2 (FKBP prolyl isomerase 2)
- DNAH10 (dynein axonemal heavy chain 10)
- TAF4B (TATA-box binding protein associated factor 4b)
- ZGLP1 (zinc finger GATA like protein 1)
- MECOM (MDS1 and EVI1 complex locus)
- UTF1 (undifferentiated embryonic cell transcription factor 1)
- ZNF134 (zinc finger protein 134)
- CBLN1 (cerebellin 1 precursor)
- PKD1L1 (polycystin 1 like 1, transient receptor potential channel interacting)
- BHMT (betaine--homocysteine S-methyltransferase)
- TPT1 (tumor protein, translationally-controlled 1)
- RARG (retinoic acid receptor gamma)
- TNFSF4 (TNF superfamily member 4)
- SENP6 (SUMO specific peptidase 6)
- ZNF491 (zinc finger protein 491)
- NRXN1 (neurexin 1)
- NIPSNAP3A (nipsnap homolog 3A)
- EDRF1 (erythroid differentiation regulatory factor 1)
- TOPORS (TOP1 binding arginine/serine rich protein, E3 ubiquitin ligase)
- TUBB2B (tubulin beta 2B class IIb)
- GPC1 (glypican 1)
- SLC14A1 (solute carrier family 14 member 1 (Kidd blood group))
- RAPGEF5 (Rap guanine nucleotide exchange factor 5)
- FNDC10 (fibronectin type III domain containing 10)
- GCA (grancalcin)
- PTPRN2 (protein tyrosine phosphatase receptor type N2)
- DNTTIP1 (deoxynucleotidyltransferase terminal interacting protein 1)
- TMEM230 (transmembrane protein 230)
- SLC25A48 (solute carrier family 25 member 48)
- FRMD4B (FERM domain containing 4B)
- B3GNT2 (UDP-GlcNAc:betaGal beta-1,3-N-acetylglucosaminyltransferase 2)
- EID3 (EP300 interacting inhibitor of differentiation 3)
- KEL (Kell metallo-endopeptidase (Kell blood group))
- TASOR (transcription activation suppressor)
- S100A11 (S100 calcium binding protein A11)
- TP53TG5 (TP53 target 5)
- ERBB4 (erb-b2 receptor tyrosine kinase 4)
- CYP39A1 (cytochrome P450 family 39 subfamily A member 1)
- MORN4 (MORN repeat containing 4)
- PFDN5 (prefoldin subunit 5)
- TP53I3 (tumor protein p53 inducible protein 3)
- SEPSECS (Sep (O-phosphoserine) tRNA:Sec (selenocysteine) tRNA synthase)
- PHF12 (PHD finger protein 12)
- BABAM1 (BRISC and BRCA1 A complex member 1)
- ALDOC (aldolase, fructose-bisphosphate C)
- RPLP0 (ribosomal protein lateral stalk subunit P0)
- TMEM65 (transmembrane protein 65)
- ASCC3 (activating signal cointegrator 1 complex subunit 3)
- FSCN1 (fascin actin-bundling protein 1)
- RBM46 (RNA binding motif protein 46)
- GNG12 (G protein subunit gamma 12)
- NME8 (NME/NM23 family member 8)
- IGFBP3 (insulin like growth factor binding protein 3)
- GOLGB1 (golgin B1)
- GALNT1 (polypeptide N-acetylgalactosaminyltransferase 1)
- SLC14A2 (solute carrier family 14 member 2)
- ZMIZ2 (zinc finger MIZ-type containing 2)
